# LJP007 A549 24H-tivantinib-10

Organism: Homo sapiens
Source: Enrichr library LINCS L1000 Chem Pert
Set type: genes differentially expressed after treatment with a drug or compound
Resource: https://clue.io/

Up-regulated or higher (24):
- ANPEP (alanyl aminopeptidase, membrane)
- HLA-DQA1 (major histocompatibility complex, class II, DQ alpha 1)
- SFN (stratifin)
- FOSL1 (FOS like 1, AP-1 transcription factor subunit)
- KLF6 (KLF transcription factor 6)
- NNMT (nicotinamide N-methyltransferase)
- CLEC10A (C-type lectin domain containing 10A)
- PODXL (podocalyxin like)
- ADIRF (adipogenesis regulatory factor)
- CD9 (CD9 molecule)
- CLCA1 (chloride channel accessory 1)
- AXL (AXL receptor tyrosine kinase)
- MT1E (metallothionein 1E)
- EPAS1 (endothelial PAS domain protein 1)
- MT1F (metallothionein 1F)
- FEZ2 (fasciculation and elongation protein zeta 2)
- KRT18 (keratin 18)
- CA2 (carbonic anhydrase 2)
- MUC2 (mucin 2, oligomeric mucus/gel-forming)
- CCN1 (cellular communication network factor 1)
- CXCL2 (C-X-C motif chemokine ligand 2)
- MT1HL1 (metallothionein 1H like 1)
- MT1H (metallothionein 1H)
- CPE (carboxypeptidase E)

Down-regulated or lower (22):
- TCN1 (transcobalamin 1)
- CXCL5 (C-X-C motif chemokine ligand 5)
- AKR1C1 (aldo-keto reductase family 1 member C1)
- CYBA (cytochrome b-245 alpha chain)
- IFI44L (interferon induced protein 44 like)
- SCYL3 (SCY1 like pseudokinase 3)
- COL3A1 (collagen type III alpha 1 chain)
- GLRX (glutaredoxin)
- MARCKSL1 (MARCKS like 1)
- ETV1 (ETS variant transcription factor 1)
- ABCB6 (ATP binding cassette subfamily B member 6 (LAN blood group))
- CDK1 (cyclin dependent kinase 1)
- FGB (fibrinogen beta chain)
- SLC16A4 (solute carrier family 16 member 4)
- LUM (lumican)
- RRM2 (ribonucleotide reductase regulatory subunit M2)
- FZD7 (frizzled class receptor 7)
- TSKU (tsukushi, small leucine rich proteoglycan)
- PGD (phosphogluconate dehydrogenase)
- ALDH3A1 (aldehyde dehydrogenase 3 family member A1)
- F12 (coagulation factor XII)
- OAT (ornithine aminotransferase)
